Set: Aliskiren_NCI-H661
Species: Homo sapiens
Database: Harmonizome dataset Tahoe Therapeutics Tahoe 100M Perturbation Atlas
Description: Aliskiren perturbation in NCI-H661 cell line (Tahoe Therapeutics)
Set type: drug perturbation
Association: gene-drug perturbation associations by differential expression of gene following drug perturbation
Measurement: gene expression by RNA-seq

Increased expression (100):
- IMMP2L (inner mitochondrial membrane peptidase subunit 2)
- UACA (uveal autoantigen with coiled-coil domains and ankyrin repeats)
- HNRNPA2B1 (heterogeneous nuclear ribonucleoprotein A2/B1)
- ERBB4 (erb-b2 receptor tyrosine kinase 4)
- ANK2 (ankyrin 2)
- ITGAV (integrin subunit alpha V)
- CNTN6 (contactin 6)
- TSC22D2 (TSC22 domain family member 2)
- FNDC3B (fibronectin type III domain containing 3B)
- TRPS1 (transcriptional repressor GATA binding 1)
- NHSL1 (NHS like 1)
- ACSL3 (acyl-CoA synthetase long chain family member 3)
- HS3ST5 (heparan sulfate-glucosamine 3-sulfotransferase 5)
- MATR3 (matrin 3)
- PLPP1 (phospholipid phosphatase 1)
- FER (FER tyrosine kinase)
- THBS1 (thrombospondin 1)
- HSP90AB1 (heat shock protein 90 alpha family class B member 1)
- EXT1 (exostosin glycosyltransferase 1)
- POTEF (POTE ankyrin domain family member F)
- PPP1R12A (protein phosphatase 1 regulatory subunit 12A)
- TCF12 (transcription factor 12)
- FAM13B (family with sequence similarity 13 member B)
- TOX (thymocyte selection associated high mobility group box)
- CENPF (centromere protein F)
- ADGRL3 (adhesion G protein-coupled receptor L3)
- SEMA3A (semaphorin 3A)
- CDH10 (cadherin 10)
- PDGFC (platelet derived growth factor C)
- LRPPRC (leucine rich pentatricopeptide repeat containing)
- SHROOM3 (shroom family member 3)
- PSPC1 (paraspeckle component 1)
- BACH2 (BACH transcriptional regulator 2)
- ZFPM2 (zinc finger protein, FOG family member 2)
- CALCR (calcitonin receptor)
- EVI5 (ecotropic viral integration site 5)
- EIF4G2 (eukaryotic translation initiation factor 4 gamma 2)
- SYT1 (synaptotagmin 1)
- FUBP1 (far upstream element binding protein 1)
- SLC44A5 (solute carrier family 44 member 5)
- PFN1 (profilin 1)
- RUNX1T1 (RUNX1 partner transcriptional co-repressor 1)
- CCT5 (chaperonin containing TCP1 subunit 5)
- PSME4 (proteasome activator subunit 4)
- PTBP2 (polypyrimidine tract binding protein 2)
- CDK6 (cyclin dependent kinase 6)
- GULP1 (GULP PTB domain containing engulfment adaptor 1)
- TRIM33 (tripartite motif containing 33)
- ZFHX4 (zinc finger homeobox 4)
- CADM2 (cell adhesion molecule 2)
- NFIA (nuclear factor I A)
- ZNF292 (zinc finger protein 292)
- PRKDC (protein kinase, DNA-activated, catalytic subunit)
- NCAM2 (neural cell adhesion molecule 2)
- WDR43 (WD repeat domain 43)
- WDFY3 (WD repeat and FYVE domain containing 3)
- AMBRA1 (autophagy and beclin 1 regulator 1)
- KIF1B (kinesin family member 1B)
- RERE (arginine-glutamic acid dipeptide repeats)
- METAP2 (methionyl aminopeptidase 2)
- MYEF2 (myelin expression factor 2)
- UBR3 (ubiquitin protein ligase E3 component n-recognin 3)
- FIGN (fidgetin, microtubule severing factor)
- YAP1 (Yes1 associated transcriptional regulator)
- PCBP2 (poly(rC) binding protein 2)
- BAZ2B (bromodomain adjacent to zinc finger domain 2B)
- PSD3 (pleckstrin and Sec7 domain containing 3)
- MTHFD2 (methylenetetrahydrofolate dehydrogenase (NADP+ dependent) 2, methenyltetrahydrofolate cyclohydrolase)
- ZNF608 (zinc finger protein 608)
- SPRED1 (sprouty related EVH1 domain containing 1)
- CORO1C (coronin 1C)
- MNAT1 (MNAT1 component of CDK activating kinase)
- EEF1A1 (eukaryotic translation elongation factor 1 alpha 1)
- SIPA1L1 (signal induced proliferation associated 1 like 1)
- RIMS2 (regulating synaptic membrane exocytosis 2)
- SLIT2 (slit guidance ligand 2)
- PTPRM (protein tyrosine phosphatase receptor type M)
- CTNNB1 (catenin beta 1)
- RPN1 (ribophorin I)
- SMAD5 (SMAD family member 5)
- ICE1 (interactor of little elongation complex ELL subunit 1)
- EPHA5 (EPH receptor A5)
- ATP2A2 (ATPase sarcoplasmic/endoplasmic reticulum Ca2+ transporting 2)
- G2E3 (G2/M-phase specific E3 ubiquitin protein ligase)
- KIF18B (kinesin family member 18B)
- RB1CC1 (RB1 inducible coiled-coil 1)
- NPM1 (nucleophosmin 1)
- HYCC2 (hyccin PI4KA lipid kinase complex subunit 2)
- RGS5 (regulator of G protein signaling 5)
- SNX2 (sorting nexin 2)
- PALM2AKAP2 (PALM2 and AKAP2 fusion)
- TULP4 (TUB like protein 4)
- PRTG (protogenin)
- RFC3 (replication factor C subunit 3)
- NFAT5 (nuclear factor of activated T cells 5)
- CAMKMT (calmodulin-lysine N-methyltransferase)
- SEMA6A (semaphorin 6A)
- NCAPG2 (non-SMC condensin II complex subunit G2)
- PTAR1 (protein prenyltransferase alpha subunit repeat containing 1)
- NUSAP1 (nucleolar and spindle associated protein 1)

Decreased expression (100):
- PTMA (prothymosin alpha)
- VIM (vimentin)
- HSP90B1 (heat shock protein 90 beta family member 1)
- RPS16 (ribosomal protein S16)
- COL11A1 (collagen type XI alpha 1 chain)
- HSPA5 (heat shock protein family A (Hsp70) member 5)
- WSB1 (WD repeat and SOCS box containing 1)
- COL3A1 (collagen type III alpha 1 chain)
- B2M (beta-2-microglobulin)
- ISG15 (ISG15 ubiquitin like modifier)
- RPL35A (ribosomal protein L35a)
- RPS8 (ribosomal protein S8)
- GAPDH (glyceraldehyde-3-phosphate dehydrogenase)
- CTNNA2 (catenin alpha 2)
- GNAS (GNAS complex locus)
- RPS6 (ribosomal protein S6)
- TPT1 (tumor protein, translationally-controlled 1)
- RPL37 (ribosomal protein L37)
- IRF2BP2 (interferon regulatory factor 2 binding protein 2)
- H1-0 (H1.0 linker histone)
- CAVIN1 (caveolae associated protein 1)
- FGF13 (fibroblast growth factor 13)
- MDK (midkine)
- GSE1 (Gse1 coiled-coil protein)
- RIGI (RNA sensor RIG-I)
- COL1A2 (collagen type I alpha 2 chain)
- GPC3 (glypican 3)
- MED13L (mediator complex subunit 13L)
- SPAG9 (sperm associated antigen 9)
- FNDC3A (fibronectin type III domain containing 3A)
- RPL11 (ribosomal protein L11)
- TTC28 (tetratricopeptide repeat domain 28)
- PDIA3 (protein disulfide isomerase family A member 3)
- PCDH9 (protocadherin 9)
- PGK1 (phosphoglycerate kinase 1)
- CTNNA3 (catenin alpha 3)
- ACTG1 (actin gamma 1)
- EIF1 (eukaryotic translation initiation factor 1)
- CEP350 (centrosomal protein 350)
- RPL37A (ribosomal protein L37a)
- RPL31 (ribosomal protein L31)
- SCD (stearoyl-CoA desaturase)
- GALNTL6 (polypeptide N-acetylgalactosaminyltransferase like 6)
- ZNF217 (zinc finger protein 217)
- RAD51B (RAD51 paralog B)
- RPL23 (ribosomal protein L23)
- ZFP36L1 (ZFP36 like 1 zinc finger CCCH-type)
- AKAP12 (A-kinase anchoring protein 12)
- HCN1 (hyperpolarization activated cyclic nucleotide gated potassium channel 1)
- RPS13 (ribosomal protein S13)
- RPL7A (ribosomal protein L7a)
- MEIS2 (Meis homeobox 2)
- BRD2 (bromodomain containing 2)
- FST (follistatin)
- ATF4 (activating transcription factor 4)
- TNRC6B (trinucleotide repeat containing adaptor 6B)
- CALR (calreticulin)
- LUC7L3 (LUC7 like 3 pre-mRNA splicing factor)
- KDM3A (lysine demethylase 3A)
- MAP4 (microtubule associated protein 4)
- IFIH1 (interferon induced with helicase C domain 1)
- P4HA1 (prolyl 4-hydroxylase subunit alpha 1)
- SRRM2 (serine/arginine repetitive matrix 2)
- NR2F1 (nuclear receptor subfamily 2 group F member 1)
- TMSB10 (thymosin beta 10)
- KMT2C (lysine methyltransferase 2C)
- GNB1 (G protein subunit beta 1)
- AHNAK (AHNAK nucleoprotein)
- CALU (calumenin)
- S100A10 (S100 calcium binding protein A10)
- IGF2 (insulin like growth factor 2)
- SIK2 (salt inducible kinase 2)
- RPL19 (ribosomal protein L19)
- SMIM44 (small integral membrane protein 44)
- NR6A1 (nuclear receptor subfamily 6 group A member 1)
- TRIM2 (tripartite motif containing 2)
- CSNK1A1 (casein kinase 1 alpha 1)
- APOE (apolipoprotein E)
- POLR2A (RNA polymerase II subunit A)
- LYST (lysosomal trafficking regulator)
- MAP4K4 (mitogen-activated protein kinase kinase kinase kinase 4)
- RPS24 (ribosomal protein S24)
- BNIP3 (BCL2 interacting protein 3)
- IGF2BP3 (insulin like growth factor 2 mRNA binding protein 3)
- RPLP1 (ribosomal protein lateral stalk subunit P1)
- RAB10 (RAB10, member RAS oncogene family)
- LDHA (lactate dehydrogenase A)
- SETD5 (SET domain containing 5)
- PLEKHA5 (pleckstrin homology domain containing A5)
- CNRIP1 (cannabinoid receptor interacting protein 1)
- RPS25 (ribosomal protein S25)
- RPL9 (ribosomal protein L9)
- COL5A2 (collagen type V alpha 2 chain)
- UBE2H (ubiquitin conjugating enzyme E2 H)
- KMT2A (lysine methyltransferase 2A)
- HERC5 (HECT and RLD domain containing E3 ubiquitin protein ligase 5)
- FOXK1 (forkhead box K1)
- TTC3 (tetratricopeptide repeat domain 3)
- VMP1 (vacuole membrane protein 1)
- UBE2K (ubiquitin conjugating enzyme E2 K)
